Organism: Homo sapiens
Source: Enrichr library LINCS L1000 Chem Pert
Set type: genes differentially expressed after treatment with a drug or compound
Resource: https://clue.io/

Up-regulated or higher (47):
- ADIRF (adipogenesis regulatory factor)
- HSP90B1 (heat shock protein 90 beta family member 1)
- ITGAV (integrin subunit alpha V)
- PALLD (palladin, cytoskeletal associated protein)
- CXCL8 (C-X-C motif chemokine ligand 8)
- CDC42BPA (CDC42 binding protein kinase alpha)
- H2AC6 (H2A clustered histone 6)
- PYCARD (PYD and CARD domain containing)
- LGALS3BP (galectin 3 binding protein)
- ITGA3 (integrin subunit alpha 3)
- PECAM1 (platelet and endothelial cell adhesion molecule 1)
- BHLHE41 (basic helix-loop-helix family member e41)
- GSTM3 (glutathione S-transferase mu 3)
- CD47 (CD47 molecule)
- TPP1 (tripeptidyl peptidase 1)
- PPBP (pro-platelet basic protein)
- GLS (glutaminase)
- SNCG (synuclein gamma)
- MXI1 (MAX interactor 1, dimerization protein)
- NEBL (nebulette)
- SSPN (sarcospan)
- BNIP3L (BCL2 interacting protein 3 like)
- IL1B (interleukin 1 beta)
- COL4A5 (collagen type IV alpha 5 chain)
- CFB (complement factor B)
- SULT1A1 (sulfotransferase family 1A member 1)
- MXRA5 (matrix remodeling associated 5)
- SEMA3B (semaphorin 3B)
- SERPINB6 (serpin family B member 6)
- FOLR1 (folate receptor alpha)
- OBSL1 (obscurin like cytoskeletal adaptor 1)
- GRB10 (growth factor receptor bound protein 10)
- ARMCX3 (armadillo repeat containing X-linked 3)
- ICAM2 (intercellular adhesion molecule 2)
- LAMB2 (laminin subunit beta 2)
- SPATA20 (spermatogenesis associated 20)
- SATB1 (SATB homeobox 1)
- MAFF (MAF bZIP transcription factor F)
- TRIM8 (tripartite motif containing 8)
- PLAT (plasminogen activator, tissue type)
- CD52 (CD52 molecule)
- LDOC1 (LDOC1 regulator of NFKB signaling)
- MAGED2 (MAGE family member D2)
- FABP4 (fatty acid binding protein 4)
- SEL1L3 (SEL1L family member 3)
- ABCC3 (ATP binding cassette subfamily C member 3)
- TGM2 (transglutaminase 2)

Down-regulated or lower (157):
NUCKS1, MCM2, CDC25A, H2AX, KIF15, AURKB, SMC4, DHFR, UBE2S, H2AZ2, KIF23, CDC20, BUB1, UBE2C, NCAPH, CBR3, NEK2, ATAD2, SLC43A3, DONSON, TACC3, SHCBP1, TK1, H2AZ1, MCM7,
TMSB15A, CDCA3, SPC25, SPRR1A, MYB, MCM3, CEP55, CENPE, MCM4, MCM10, CLC, ACSL1, LAMP5, CKS2, SMC2, ECT2, CDC45, HSPA2, EZH2, CDCA8, CENPM, H4C3, PLK4, CCNA2, RFC4,
MAD2L1, CCNE2, SET, DDX3Y, AURKA, CDK1, TMEM97, RRM2, SLC27A2, LMNB1, DTL, DBF4, PTTG1, POLE2, RRM1, FOXM1, SRSF6, TIPIN, CENPF, SPAG5, NUSAP1, OIP5, SFRP1, ANP32E, TYMS,
KIF18B, RFC2, CCNB2, CD24, IL1R2, SNRPB, GGH, TUBB4B, SRSF7, UGCG, CENPA, FANCI, CDC7, CDKN3, DEPDC1, NDC80, TRMT5, HMGB2, PCNA, DNA2, CDKN1A, KIF4A, HMMR, TMPO, CCNB1,
ASF1B, TPX2, LTF, PBK, ORC6, MKI67, RAD51AP1, EXO1, RFC3, NSD2, TDO2, RMI1, FBXO5, FEN1, CDKN2C, GINS1, PCLAF, NCAPG, HJURP, MCM5, MELK, E2F8, KIF11, LEF1, BIRC5,
HELLS, MCM6, ZWINT, HERC5, FAM111A, GMNN, STMN1, TOP2A, SPDL1, AKR1B10, CENPU, PRIM1, LIG1, PRC1, GINS2, TTK, YKT6, ASPM, PRG2, DLGAP5, UBR7, GTSE1, DNAJC9, RNASEH2A, NCAPG2,
MYBL1, CDC6, GCH1, DCK, CHEK1, RACGAP1, KIF20A

Set: LJP006 MDAMB231 24H-palbociclib-10
